CRCGN009_HEPG2_24H:J16
Homo sapiens, Harmonizome dataset Carcinogenome Chemical Perturbation Carcinogenicity Signatures

DMSO perturbation at 24 h in HEPG2 (Carcinogenome)

Set type: small molecule perturbation
Association: gene-small molecule perturbation associations by differential expression of gene following small molecule perturbation
Measurement: gene expression by L1000 assay

Increased expression (18):
- C2CD2 (C2 calcium dependent domain containing 2)
- LCN2 (lipocalin 2)
- IKBKE (inhibitor of nuclear factor kappa B kinase subunit epsilon)
- SLC35A1 (solute carrier family 35 member A1)
- KLHL9 (kelch like family member 9)
- P4HTM (prolyl 4-hydroxylase, transmembrane)
- GSTZ1 (glutathione S-transferase zeta 1)
- RBKS (ribokinase)
- CHMP6 (charged multivesicular body protein 6)
- MYLK (myosin light chain kinase)
- PPARG (peroxisome proliferator activated receptor gamma)
- MICALL1 (MICAL like 1)
- ADAM10 (ADAM metallopeptidase domain 10)
- DYRK3 (dual specificity tyrosine phosphorylation regulated kinase 3)
- GATA3 (GATA binding protein 3)
- GNA11 (G protein subunit alpha 11)
- TIAM1 (TIAM Rac1 associated GEF 1)
- CORO1A (coronin 1A)

Decreased expression (18):
TLR4 MRPS2 CSK CCNB1 ST6GALNAC2 NT5DC2 RALA CPSF4 HACD3 TLCD3A HERPUD1 IARS2 CHMP4B EIF5 LDHD ZMIZ1 CLIP4 RGS18
